Genes Changed In Human HD Cingulate Cortex Vs Control PMID32070434
Mus musculus, Enrichr library HDSigDB Mouse 2021

Study: PMID:32070434
Set type: gene signatures collected for Huntington's disease research
Resource: https://www.hdinhd.org/

Genes (834):
A4galt Abcc12 Abcc2 Abra Adad2 Adam28 Adamts1 Adamts19 Adamts2 Adamts3 Adcyap1 Adgre1 Adgrg7 Adipor2 Adora3 Adprh Adra2a Adtrp Aebp1 Agbl1 Agbl4 Ahnak Ahrr Ajuba Aldh1a2
Alox5ap Amigo2 Angpt1 Angpt2 Ankrd22 Ankrd63 Ankrd66 Ap1s1 Aplnr Apold1 Aqp1 Arhgap20 Ark2c Armc12 Armc2 Asb2 Astl Atad3a Atoh7 Atoh8 Atp13a2 Atp6ap1 Atp6v1c1 Atp6v1d Azgp1
B4galnt2 B4galt1 Bag3 Barx1 Barx2 Bcar3 Bcl6b Bdnf Bicdl2 Bnc2 Brip1 C1qa C1qb C1ql3 C1qtnf9 C3 C3ar1 C4b C7 Cacna1b Cacna1f Cacna1s Calb1 Calm1 Casp4
Cass4 Cavin2 Cbs Ccdc194 Ccdc42 Ccdc87 Cck Cckbr Ccl2 Ccna1 Ccr1 Ccr2 Ccr5 Ccr9 Cd109 Cd14 Cd163 Cd200r3 Cd36 Cd37 Cd4 Cd44 Cd74 Cd83 Cd86
Cd93 Cda Cdc42bpg Cdca5 Cdh23 Cdh8 Cdk2 Cdkl4 Cebpd Cenpf Cgref1 Chgb Chml Chrm2 Chrm4 Chrm5 Chrna9 Chrnb2 Chst13 Chst3 Chst5 Ciita Ckm Cldn16 Cldn4
Clec18a Clec4d Clec4e Clec5a Clic1 Clmn Clps Clrn3 Clstn2 Cmklr1 Cmtm7 Cntn5 Cntn6 Cntnap1 Col13a1 Col19a1 Col25a1 Col26a1 Colec12 Comp Cp Cpne8 Crh Cryab Cryba1
Crybb1 Crym Csf1 Csf1r Csf3 Csf3r Csn1s1 Ctss Cxcl10 Cxcr1 Cxcr2 Cyb5r1 Cyba Cyp19a1 Cytip Dab1 Dach1 Dapp1 Dclk1 Dctpp1 Ddit4 Ddit4l Ddx24 Depp1 Dgki
Diras2 Dlk2 Dnah2 Dnah3 Dnajb7 Dnajc5g Dock2 Dock8 Dok1 Dop1b Drd5 Dsg2 Dsg3 Dtl Dusp13 Dync1i1 Dynlt3 Ebi3 Efna4 Egfr Emc7 Emp1 Emx2os En1 Entpd3
Entpd4 Epcam Epha5 Epha8 Erc1 Erc2 Etv3l Evc2 Evi2 Evx1 Exoc3l4 F7 Fabp1 Fam135b Fam151a Fam163b Fam167b Fam234b Fam72a Fam89a Fbln1 Fbln7 Fbxl7 Fbxo40 Fbxo9
Fcgbpl1 Fcgr2b Fcmr Fcrla Fer1l6 Fezf1 Ffar4 Fgf10 Fgr Fkbp5 Flt1 Flt3 Flywch2 Fndc11 Fndc9 Fosl1 Foxa3 Foxd1 Foxf1 Foxj1 Fpr1 Frem3 Fstl4 Fzd2 Fzd7
Gab3 Gabra3 Gabrg2 Gabrq Gabrr2 Gad2 Galnt15 Galnt17 Galntl6 Galr1 Gap43 Gapt Gata2 Gbp2b Gcnt4 Gda Gem Gfap Ggt7 Gja1 Gja4 Gja5 Gjd2 Gldc Gli1
Gli2 Glis3 Glra2 Glra3 Gmnn Gmpr Gng13 Golt1a Gpcpd1 Gphn Gpr146 Gpr149 Gpr183 Gpr4 Gpr52 Gpr61 Gpr68 Gprin2 Gpt2 Grem2 Grin3a Grm5 Grp Grtp1 Gys2
H2aj Hand1 Hand2 Hcls1 Hdac1 Hic1 Hif3a Higd1c Hipk4 Hk2 Hmgcll1 Hmox1 Hnrnph2 Hoxa10 Hoxa11 Hoxa5 Hoxc10 Hoxc12 Hoxc13 Hoxc4 Hoxc8 Hoxd10 Hoxd11 Hoxd9 Hp
Hpca Hpgds Hsd11b2 Hspa1a Hspa1b Hspb1 Hspb3 Htr2c Htr3a Htr6 Htr7 Hvcn1 Icam1 Id3 Ifitm1 Ifitm2 Igfn1 Ighg1 Igkc Ikzf1 Il13ra1 Il15ra Il17rb Il18 Il18r1
Il1r1 Il1r2 Il1rapl2 Il2rg Il9 Inpp5d Ip6k3 Iqcc Irak3 Irf8 Islr2 Itga5 Itgb2l Itgb4 Itk Itpkb Itprip Katnb1 Kcnb2 Kcne3 Kcne4 Kcnh1 Kcnh5 Kcnh7 Kcnip4
Kcnj1 Kcnj13 Kcnj15 Kcnk2 Kcnk3 Kcnk4 Kcnq5 Kcns2 Kcnv1 Kcp Kif1c Kif9 Klhl10 Klhl14 Klhl35 Klhl6 Klk5 Klk7 Kncn Krt1 Krt13 Krt2 Krt33a Krt5 Krt7
Krt81 Krt83 Krt86 Krtap16-1 L1td1 Lair1 Laptm5 Lat2 Lbp Lbx1 Lbx2 Lcn10 Lcn6 Lcp1 Lef1 Lgals9 Lhx1 Lilra5 Lmntd1 Lmo1 Lnp1 Loxhd1 Lrg1 Lrp4 Lrrc24
Lrrc32 Lrrc49 Lrrc4c Lrtm2 Lsm11 Luzp2 Lypd8 Lyrm9 Lyve1 Lyzl4 Mad2l1bp Mael Maff Mal2 Map10 Map1lc3b Mapk15 Marchf3 Mas1 Mchr1 Mecom Mecr Mfng Mlip Mme
Mmel1 Mmrn1 Mnx1 Mob4 Mpzl2 Mrgprf Ms4a14 Ms4a4a Ms4a7 Msh5 Msln Msr1 Mthfd2 Muc5ac Mybph Mylk2 Mylk3 Myo3b Myot Mzb1 Nanog Nap1l2 Ncald Ncf4 Ncmap
Ncoa7 Nde1 Nectin4 Nek2 Nell1 Nell2 Neto2 Neurod6 Nfam1 Nfatc1 Nfatc2 Nfkb2 Ngfr Nkx6-1 Nlrc5 Nmu Nnat Nomo1 Nos3 Noxo1 Npas4 Npbwr1 Npc1l1 Npffr2 Npy2r
Nrip3 Ntsr1 Nudt10 Nudt18 Nup210l Nwd1 Nwd2 Nxph2 Nxph4 Nyap2 Oca2 Olfm3 Oprm1 Osmr Osr1 Ostn Otogl Otos Ovol2 Oxct1 Oxgr1 Padi2 Papolb Pard3 Parm1
Parvg Pax1 Pcdhac2 Pcdhgb6 Pcdhgc5 Pck1 Pcp4 Pcsk1 Pcyox1l Pdgfrb Pdgfrl Pdk3 Pdk4 Pdyn Pecam1 Pfkfb1 Pgam1 Pglyrp4 Pgpep1l Phyhd1 Pik3r6 Pilrb2 Pitx1 Pitx2 Piwil1
Pklr Pkn3 Pkp3 Pla1a Plac8 Plcg2 Plch1 Plcxd2 Plekhf1 Plg Plin1 Plin4 Plod3 Plppr4 Pnma5 Pnoc Pnpla5 Pon2 Pou4f1 Pou4f2 Ppbp Ppef1 Ppm1e Ppp1r17 Ppp1r2
Prkcg Prkx Prmt8 Prok2 Prokr2 Prrg3 Prrg4 Prss12 Ptafr Pter Ptpn3 Ptpn6 Ptprc Ptprn Ptprq Ptprr Pxdc1 Qrfpr Rab20 Rab27b Rab36 Rab3b Ranbp3l Rasl12 Rbp4
Rell2 Resp18 Rfc3 Rftn2 Rfx4 Rfx6 Rfx8 Rgs1 Rgs18 Rgs4 Rgs7bp Ripk4 Rit2 Rnase6 Rpe65 Rps6kl1 Rsph14 Rspo2 Rtl4 Rtn1 Rtp1 Runx3 Rxfp1 S100a11 S100a4
S100a8 S100a9 Samd11 Sap25 Sash3 Scai Scg2 Scin Scml4 Scn7a Selenop Sell Selplg Sema3f Serpina5 Serpine1 Serpinh1 Sertm1 Sftpa1 Sgo1 Sh2d1a Sh2d2a Shox2 Sidt1 Sipa1
Six5 Six6 Slamf8 Slc11a1 Slc12a1 Slc14a1 Slc15a3 Slc16a14 Slc16a9 Slc17a6 Slc1a5 Slc1a6 Slc22a17 Slc23a3 Slc26a4 Slc27a6 Slc2a3 Slc2a5 Slc30a3 Slc32a1 Slc39a10 Slc39a12 Slc4a10 Slc4a8 Slc51b
Slc52a3 Slc60a1 Slc6a12 Slc7a2 Slc7a4 Slc7a7 Slco4a1 Slit1 Slit2 Slit3 Slitrk1 Sln Smad6 Smim17 Smim18 Smim24 Smtn Smyd2 Snai1 Snap25 Snrpn Snx20 Socs3 Sowahb Sox9
Sphkap Spn Spp1 Sptssb Srarp Srgn Sst Sstr4 St6galnac5 St8sia2 Stab1 Stac2 Steap4 Stoml1 Ston1 Stx11 Stx16 Stxbp1 Stxbp5l Styk1 Sult1b1 Sv2b Svop Svopl Syk
Syngr3 Synpo2 Syp Syt10 Syt4 Sytl4 Tac1 Tafa2 Tasl Tbc1d9 Tbx15 Tbx5 Tceal3 Tceal5 Tcp11 Tdrd5 Tecta Tesl2 Tesmin Tfap2c Tfec Tgfb3 Tgm3 Themis Themis2
Thpo Tinagl1 Tjp2 Tldc2 Tll1 Tlr1 Tlr2 Tlr3 Tlr4 Tlr5 Tlr6 Tlr7 Tlr8 Tm6sf1 Tmem156 Tmem196 Tmem200a Tmigd3 Tmprss13 Tmt1b Tnfrsf10b Tnfrsf11b Tnfrsf12a Tnfrsf1b Tnfsf8
Tnip3 Tnn Tpbg Tpbgl Tpd52l1 Tph2 Tpsb2 Trav6-7-dv9 Trim6 Triml2 Trip10 Trip13 Trpc5 Tspan11 Tubal3 Tubb2a Tubb2b Tubb3 Tubb4b Tubg1 Tubg2 Tulp1 Twist2 Txnip Tyrobp
Tyrp1 Ube2l3 Ube2ql1 Uchl1 Ucp2 Uhrf1 Ulbp1 Unc5d Usp11 Uts2b Vamp2 Vsig1 Vsig4 Vsir Vsx2 Was Wdr55 Wfikkn2 Wnt1 Wnt4 Wscd2 Wwtr1 Xkr4 Yap1 Ybx3
Zbbx Zbed6 Zc3h12a Zcchc12 Zfp36 Zfp36l1 Zfp36l2 Zic2 Zic5
